Organism: Homo sapiens
Source: Harmonizome dataset Carcinogenome Chemical Perturbation Carcinogenicity Signatures
Set type: small molecule perturbation
Association: gene-small molecule perturbation associations by differential expression of gene following small molecule perturbation
Measurement: gene expression by L1000 assay

Increased expression (19):
MAP7, GPER1, HERC6, MLLT11, LCN2, GSTZ1, UBQLN2, NOSIP, LOC122526780, ILK, PACSIN3, HLA-DRA, USP6NL, TIAM1, TIMM17B, CCT3, EVL, TATDN2, PIH1D1

Decreased expression (22):
CCNB2 ZNF586 NGRN ABL1 NVL TBC1D31 PEG10 CDC20 RALA CNDP2 DNAJA3 MAPK13 SUPV3L1 GRB7 ST6GALNAC2 OXA1L TLR4 ERC2 BPHL LDHD FAAP20 DDIT4

Set: CRCGN014_HEPG2_3H:A24
sodium (e)-2-[4-(dimethylamino)phenyl]diazenesulfonate 21.71 um perturbation at 3 h in HEPG2 (Carcinogenome)
